Organism: Homo sapiens
Source: BioGRID ORCS
Library: Human CRISPR Library v.1.1 (CRISPRn, knockout, Cas9)
Format: Pool, negative selection
Genes scored: 17995
Analysis: BAGEL
Hit criterion: Score.1 (Bayes Factor) > 0.0
Study: Behan FM (2019), PMID 30971826

Hits (1695):
RPL23A, ELOC, ATP6V0C, RCL1, RPL36, ALG1L1P, PRAMEF6, SNRPB2, SBDS, EIF6, SS18L2, RPSA, TELO2, SNUPN, RPL38, CDK7, TIMM9, ANAPC10, DHPS, SRP54, EIF3B, ARMC7, CRNKL1, SEC13, BCAS2,
UFD1, PSMA6, DAP3, HEATR1, TRIAP1, THOC2, PRELID1, COPS2, SLC25A3, DTYMK, CIAO2B, GUK1, CCT6A, LONP1, RPS21, PSMA5, RPS11, LSM5, FIP1L1, SNRPD2, SF3B3, PMF1, NOP58, ATP5F1A, POLR2B,
RPS27A, CPSF2, PRC1, GTPBP4, RBM14, EFL1, PHB2, NAT10, RPP21, ATP6V0D1, RPL36A, TXNL4B, ALYREF, SAE1, ORC6, PSMD6, PKMYT1, SYMPK, XRCC6, RSL1D1, RFC5, NARS1, NCBP1, MED20, RPL6,
XRN2, USP39, YARS1, RBBP5, SF1, RPAP1, PSMD2, IDH3A, POLR2F, PLK4, NAA50, BRF2, RACGAP1, SF3B4, COPS5, CHMP2A, EEF2, PSMA2, RRP9, INTS11, DKC1, GPN1, RBX1, GINS2, EIF4A3,
TSLIG1, EIF3A, ERCC3, RBMX, DYNLRB1, EPRS1, SNRPD1, HNRNPL, SMC5, PPIAL4G, PSMG4, FAU, RBBP4, NIP7, CTDP1, GMPPB, TRMT112, SF3B5, SRSF2, SNRNP25, NPLOC4, RPS23, LAS1L, BIRC5, MYC,
ATP5F1C, BUB3, MDN1, SPC24, AQR, RPL8, RPL7A, RPL7, RPL5, RPL37A, RPL34, RPL32, RPL31, RPL30, RPL3, RPL27A, RPL26, RPL23, RPL21, RPL18A, RPL17, RPL15, RPL13, RPL12, RPL11,
RGPD6, RAN, QARS1, PUF60, PSMB3, PSMA7, PSMA3, PRPF38A, PRPF19, PRMT1, PPWD1, PPP2CA, POLR3B, POLR3A, POLR2K, POLR2A, POLD1, PHB1, PCNA, PAK1IP1, PAFAH1B1, NUTF2, NUBP1, NPIPA5, SNU13,
NEDD8, NEDD1, MPHOSPH10, MED6, MAT2A, MARS1, MAK16, MAD2L1, LYRM4, LSM3, LSM2, KIF23, KIF11, IARS1, HSPE1, HSPD1, HSPA9, HMGCS1, H2BC9, H2BC7, GPN2, GGPS1, FTH1, FAM86B1, ERH,
EIF5A, EIF4E, EIF3F, EIF1AX, EEF1A1, DYNC1I2, DTL, DHDDS, DBR1, DARS1, CSE1L, CPSF3, CKAP5, CDK1, CDC27, CCT4, CCT3, BCL2L2-PABPN1, BANF1, AURKB, ARL2, ARIH1, ABCE1, WEE1, WDR43,
WDR18, VCP, UBTF, UBL5, UBE2M, UBE2I, UBA52, POLR1F, TUBA1B, TIMM23, SRSF3, SRP19, SNRPG, SNRPF, SNRPE, SNRPD3, SNRPA1, SMU1, SF3B6, SCD, SARS1, SACM1L, RUVBL2, RSL24D1, RRN3,
RRM1, RPS8, RPS7, RPS4X, RPS28, RPS20, RPS19, RPS18, RPS16, RPS15A, RPS15, RPS14, RPS12, VPS25, H2BC3, RPL24, NIFK, SPOUT1, VARS1, ZBTB35, RPS3, TOP2A, RPL19, CIAO3, RPA3,
U2AF1, ACTR10, POLR2D, CCNK, PRELID3B, PCID2, DDX54, DDX47, EXOSC4, COPB2, GINS4, RPLP0, RTCB, RPF2, NAPA, NUCLEOLIN, XPO1, TONSL, SUPT5H, CDC7, DDOST, PNPT1, HSCB, ELL, WDR77,
NVL, HAUS5, TPT1, SEC61A1, NOP16, DHX15, RPLP2, RANGAP1, ALG1, SNRNP200, HSPA8, RPP38, CLP1, MRPS21, RPLP1, IGBP1, PCYT1A, AARS1, RACK1, BOP1, INTS9, MFAP1, IMP4, WDR75, TRMT5,
POP5, KAT8, CHAF1B, FDXR, PLGLB2, UTP4, CTCF, PSMB4, GINS1, CDT1, SCAP, SF3A3, SKIC8, POLRMT, CFAP298, PDPK1, TUBGCP4, RAD51, EIF3D, TUBGCP3, UXT, ATP5F1D, RPA1, GTF2E1, GNL3,
CARS1, MED14, POLR2G, EIF2S3, MED31, PRKRA, DDX49, LUC7L3, WDR33, POLR3K, ESPL1, PCBP1, ANAPC1, MARS2, RCC1, MCM2, TOP3A, FARSB, DMAP1, DDB1, CDC16, TIMM13, SNW1, CAPZB, PARS2,
NUS1, ISCU, NUF2, COPB1, RPL13A, ALG2, SMC6, NCBP2, COPS8, RRS1, USPL1, SPC25, CENPM, ELP6, PRMT5, CEBPZ, MED4, YRDC, XAB2, URB1, TFIP11, OGT, CCT8, VARS2, GTF2A2,
DDX56, TAF1B, TAMM41, SRSF7, ALDOA, IPO11, TBCB, UTP20, GTF2E2, SNAPC3, ACTL6A, RPS5, SRBD1, MRTO4, MRPL34, MED11, CDK9, PPA1, BRIX1, PGD, PFDN6, PES1, ISG20L2, UTP15, ALG14,
SART3, NHLRC2, MFN2, ZPR1, U2AF2, TSR2, RPL10A, TAF1A, KIN, TBCD, AFG2B, GEMIN4, HNRNPK, NUP85, HIRA, DAD1, ARFRP1, THG1L, CDC20, POP1, CDS2, SARS2, PFN1, TTC1, LCE1E,
BYSL, CFL1, CINP, POLR2C, CHCHD4, HAUS1, TAF1C, MRPL47, MAD2L2, TRNT1, CENPE, KRAS, EIF3CL, UPF1, SF3B1, NSF, ELP2, TUBG1, EXOSC6, NAA20, SNRNP27, SSU72, KARS1, ATP5PD, CDIPT,
TRAPPC8, ATP6V1A, PSMC4, DCTN6, INCENP, GTF3C5, CHMP6, PSMA4, LTO1, MCM5, PSMB5, RPA2, GTF2B, DCTN3, CDC42, BUD23, MRPS16, TUBB, SDAD1, RAE1, PRPF40A, IMPDH2, ABCB7, NOL9, EFTUD2,
NCAPG2, PPIL2, PAM16, THOC5, RIOK1, OSGEP, DHX33, VIRMA, TIMM22, EXOSC2, SMC2, METTL16, PSMC6, DNAJA3, CENPW, ILF3, CHEK1, EIF2B4, CDC23, RPL18, SUPV3L1, POLR2H, RAC1, DDX21, GRWD1,
DHX9, TCP1, BMS1, PSMC3, VDAC1, ZCCHC9, HAUS4, PMF1-BGLAP, PSMB6, ERVW-1, SEM1, MRPL10, RMP24, LSM7, NAA15, RBM19, ISCA1, MCM3AP, PPP1R10, RHEB, KANSL2, DDX20, ACTR2, ELP1, SKP1,
GNL2, KIF18A, LSM4, SPDL1, PYROXD1, PSMD12, DIMT1, DNM2, RPL4, PWP2, PRIM1, EIF4A1, UTP18, VPS28, MRPS35, FIS1, PSMB2, DUT, ORC4, PABPC1, CDC5L, KRR1, UTP6, CHMP4B, TTC4,
LSM10, POLR1B, PCBP2, SLC35B1, SPCS3, MED28, GPKOW, RRP12, AAMP, GGTLC2, RFC3, EXOSC9, ILF2, PPP4C, CPSF1, ASH2L, NUP155, TOMM22, POLR2L, TIMM44, WDR70, SMC1A, USP17L5, CCND1, PAXBP1,
DOHH, TANGO6, POLR1E, ATP6V1B2, NUP50, SLU7, NUP133, SMG6, TRIM37, RPS29, FBL, RPP14, ELP5, ATP2A2, SNAPC1, ACTR6, PPIL4, IFNA21, LIN52, HYPK, TP53RK, DPH3, CHAF1A, EIF2B3, CDC123,
TMEM242, EIF1AD, DONSON, NOL7, DDX18, PSMD3, UTP11, ATP5PB, TUBGCP2, UTP25, GABPB1, NRDE2, MMS19, RNPC3, SEC61G, GMPS, KPNB1, ZNHIT2, RMP64, HCFC1, XRCC5, SF3B2, CCNA2, TPRKB, EXOSC7,
CWC22, RBM17, SDE2, LARS1, EIF2B2, LSG1, PDCD11, MCM6, PSMD11, NUBP2, RPL7L1, SYS1, WDR3, CDC37, SSRP1, RPL28, CCT7, POLR3C, LETM1, MED22, KIF4A, RPP30, CLNS1A, DDX59, EIF2B5,
PRPF38B, NSL1, WARS1, SRSF1, COPZ1, PSMD4, POLR1C, TXN, RPL14, DHX37, YEATS4, CCT2, RFC4, GEMIN5, ELAC2, HNRNPH1, NUP62, DDX3X, FDX2, ELP3, TNPO3, NOL10, HAUS3, CENPK, SMARCA2,
MYBBP1A, USP5, ATP6AP2, PSMD14, CDC45, GAK, SNAPC4, PSMB7, COPA, QRSL1, NCAPH2, MVK, RNF20, HAUS2, RPS9, SMC4, TUT1, SMG1, TARS1, DEXI, GOSR2, ERCC2, RRM2, NOL6, PDRG1,
LTV1, RBBP6, URI1, TRAPPC3, ECD, EIF3I, TXNL4A, RNMT, RABGGTB, NUDT21, IMP3, FARSA, DDX10, CENPN, ATP5PO, POLR2E, CRCP, UBA2, GEMIN6, RPL22, METAP1, HARS1, GTF3C1, SNF8, DHX8,
PPP1R12A, SMARCA5, GNB1L, PPP2R1A, PGGT1B, MIS12, RIOK2, TICRR, STARD7, CENPC, ATXN10, PFDN2, MRPS34, AFG3L2, SUPT6H, ATP6V1E1, GFM1, CHORDC1, DDX51, NOC2L, NCAPG, MRPL43, MBTPS1, NAE1, HAUS7,
AATF, PSMG3, NMD3, CYCS, TBCA, PRPF8, LLPH, RPS24, TIMM10, INTS4, NDOR1, NAA38, LSM11, ATP5MG, UBA1, DHX16, NUP93, NOL8, MRPL17, EXOSC3, TSR1, DDX52, GTF2H2C, DNAAF10, SNAPC2,
YKT6, NRBP1, PCF11, SOD1, ELP4, VRK1, RPF1, POLR2I, SLC7A6OS, UBE2N, CIAO1, DYNC1H1, PHAX, GPS1, MRPL55, TUBGCP6, TTC27, BRD4, AP2S1, EIF4G1, HMGCR, MCM4, INTS7, EIF2S1, CDC73,
TBL3, MTOR, TUFM, BCCIP, TERF1, AFG2A, SNAPC5, RPL27, OIP5, MTG2, METTL14, GTF3C3, UPF2, MTREX, RPS13, DNAJC11, ZNG1A, DSN1, NDUFA5, MRPS33, SNRNP35, YBX1, H2BC15, PSMD13, NSA2,
DDX41, SNRNP70, NRF1, RPL35A, DR1, RFC2, NFYC, PPP1R8, WDR82, RUVBL1, PPP1CB, H2BC4, MRPL28, H3C13, AARS2, TAF10, PRPF4, ELOB, MICOS10, CSTF3, INTS2, SRFBP1, MRPS22, EMC3, NUDC,
MRPL38, MTFMT, RHOQ, EIF3C, CXXC1, CTU1, GABPA, DIAPH3, TTI2, GEMIN8, COPS4, SSB, EXOSC5, TOP1, LDHA, PHF5A, INO80, SSX4, CDK11A, CTR9, PSMA1, GRPEL1, DNAJC17, CMPK1, FBXO5,
CENPA, MOB4, MRPL37, ARGLU1, NLE1, TOE1, KRTAP5-10, POLR3F, THAP1, SIN3A, MRPS14, ALG11, GTF3C4, MRPS6, COPE, TRAPPC1, RRP15, IFITM3, CDC6, PGAM4, ATR, NOPCHAP1, WDHD1, TRMT10C, GEMIN7,
EXOSC8, PABPN1, POLA2, TWNK, NOP14, COX6C, KCMF1, POLR3E, ZMAT2, MVD, LCE2B, YAE1, PSMG2, SF3A2, MBTPS2, ZNF407, EXOC3, FARS2, AIRIM, NPAT, SPRTN, SAP30BP, DCTN2, THOC7, CCNH,
PPP1R11, ECT2, TRMT61A, ETF1, SRP9, ZBTB11, URB2, NGDN, CENPL, MRPS25, YJU2, TTI1, TPX2, TAF1, MTIF2, AP2M1, NUP98, OPA1, THOC1, MAX, NDUFAF3, PREB, PMPCB, NSMCE2, RNF103-CHMP3,
RPL35, FNTB, SSBP1, MRPL21, NDUFS5, GPX4, EWSR1, ATP6V1G1, GTF3A, GARS1, PNO1, DPY30, KNL1, TFB2M, SAMM50, PLRG1, HAUS6, H3C14, HSD17B4, HAUS8, MRPL23, GBF1, TOMM20, PMPCA, PTPMT1,
CCT5, CTNNBL1, WDR12, TPR, PRDM10, RRP1, TUBA1C, NSMCE1, POLR1H, GTF2A1, RAD51C, POP7, NHP2, PISD, TSEN15, PSMB1, TSG101, VPS72, NOC4L, NDUFAF1, THAP5, CCDC59, NOL12, AASDHPPT, WAC,
PGS1, RPS10, MRPS12, RBBP8, NDUFB3, MRPS27, ABCF1, GOLGA6A, SCFD1, TRRAP, MTBP, HTATSF1, FNTA, UTP14A, SEH1L, LSM12, PLK1, MT1E, TXNRD1, INTS8, UBE2D3, ANAPC2, PINX1, BRF1, H2AC17,
RNPS1, MRPS26, RPS6, UBE2C, FXN, TAF8, PUM3, SYF2, ADSL, ZNF236, PSMD7, MRPL16, ANAPC4, NOP10, RPS2, POLE2, H2BC6, ZNHIT6, HSD17B10, MOCS3, TBC1D3F, SRCAP, CYB5B, KRTAP9-4, INTS3,
H2AC14, MED27, THOC3, SLC39A7, GTF2H2, NSMCE3, MRPL11, ACOX1, TEX10, IPO13, WDR74, STX18, NDUFC2-KCTD14, WDR48, NDUFB9, LARS2, KRTAP4-11, HUWE1, RPN1, POLD2, RBM22, SPIN2A, ARCN1, MED30, PKM,
RPTOR, ANAPC5, HINFP, COX7B, NGRN, TUBGCP5, HJURP, C19orf53, RTF2, PRP4K, NUP160, PPAN, POLD3, NAA10, ANKLE2, RPAP2, GATB, DDX5, COX7C, GTF3C2, LAGE3, PWP1, NOP53, TOMM40, SMARCB1,
RBM25, LRPPRC, MEPCE, ATP5F1B, RPUSD4, KDM8, TRAPPC2, LCE1F, TIMELESS, ORC1, POMP, MED26, YJU2B, MRPL40, PFDN5, DPAGT1, MCM3, KCTD9, SDHC, NOLC1, CENPT, NARS2, OXSM, CACTIN, SKA1,
PDSS1, MMS22L, GTF2F2, KANSL1, CTU2, PRCC, MRPL39, ITGB5, SMG5, ICE1, ATAD5, 729574, MRPL54, SREBF1, UBE2L3, RNF40, MRPS11, FLII, COX17, PPA2, TOPBP1, RRP7A, PRPF6, DEFB129, FAM32A,
DNTTIP2, SUPT4H1, RNGTT, COA5, WDR36, NFYB, TARDBP, UBB, H2AC16, PLEKHM1, MRPL44, CIAPIN1, MRPS10, MRPL58, POLR1A, MRPL20, CSNK2B, PMVK, WDR5, AK6, CHMP3, ESS2, CCNB1, PRR13, MED18,
TFAM, NUP214, ISY1, RINT1, DENR, GTF2H4, NUP205, DDX27, NDUFC2, BUD31, WBP11, AMD1, CFAP20, BUB1B, TAF1D, NOB1, MTPAP, FSAF1, IARS2, NPM1, NDC80, DDX24, INTS6, ZNF91, EIF5AL1,
NUP107, MED21, VMP1, UQCRC1, MRPL4, EIF5B, POLA1, SPCS2, GINS3, TEFM, SLC25A26, CRCT1, SIVA1, UBE2W, TSEN34, EMC7, SF3A1, GPN3, SON, GTF2H3, POLR3D, TTF2, DNAJA1, SMS, TIPARP,
GNL3L, UQCRC2, ZNF207, PEX2, COX5A, DNAJC8, RTRAF, RAMAC, MRPL36, NASP, MRPS5, MRPL14, RPE, TPI1, NELFB, MET, PNISR, MCMBP, ATP6AP1, TAF12, LAMTOR3, DNLZ, ALG13, SRPRB, SHQ1,
BANP, SART1, TRAPPC5, PNN, MASTL, MED17, FAR2, MCRS1, NELFCD, PRPF18, HIGD2A, MRPL19, TMEM41A, SUPT16H, NUFIP1, LSM6, MRPL41, CMTR1, PTTG1, SRP14, USP1, URM1, ZBTB17, TCOF1, NUP58,
CEP55, TIMM29, NSUN4, MRPL49, SGO1, TIMM50, HDAC3, NDUFA8, MRPL45, GTF2H1, CUL3, PYURF, SASS6, ISY1-RAB43, CTDNEP1, TFB1M, E4F1, VBP1, PSMD1, NDUFS8, MED10, SLC4A7, NCAPD3, TARS2, KRTAP5-11,
UQCRQ, DBF4, MRPL48, AKR1B15, CCDC12, PGAM1, CENPI, BCS1L, U2SURP, DNM1L, SRF, RAD17, COX6A1, PIK3R4, ATP1A1, EIF3M, TTK, LCE2A, ZNF335, XAGE3, SREK1IP1, PPIA, EEF1G, MRPL46, FCF1,
MRPL9, PRPF31, GGTLC1, WARS2, AKIRIN2, SRSF10, POLR1D, DDX55, EIF2S2, NFS1, TRAPPC11, NUMA1, NOM1, RARS1, CDK2, PPP1R7, EBNA1BP2, NDUFA3, PGRMC2, TMA16, RBMX2, DNAJC9, TSEN2, GTF2F1, CEPT1,
EARS2, TCEAL7, USP37, SETD1A, WDR83, LENG8, RMI1, ZNF763, ZNF486, ZNF830, CYC1, NDUFAB1, ATP6V1F, SDHD, EEF1B2, RBM42, UQCRB, ATP6V1H, GLRX3, DHX38, PTPN11, RTF1, TIPIN, TLK2, NUP88,
NDUFA6, DDX39B, SUGP1, TFRC, NOP56, GPHRA, TMEM126B, WDR55, METAP2, SRPRA, CCDC86, CPSF6, POLE, TSFM, RPP40, PFDN1, PPRC1, PPP1R2, KAT7, IPO7, RPL37, LCE2D, FCGR1BP, POP4, MRPS7,
KIF14, DHX30, RPN2, DARS2, SRRT, DROSHA, MRM2, NDUFA13, PELP1, TRUB2, ACSL3, IFNL2, VCX2, EIF1, H2BC8, CDC26, MZT1, TGS1, SUDS3, MIS18A, LCE2C, PIN4, UBE2S, SKA2, ZNF143,
SRP72, FNBP4, PSMC1, WDR24, RARS2, FECH, GAR1, MRPL24, SNRNP40, ABT1, THAP11, POLR1G, AHCTF1, TIPRL, AMY1B, TAF7, KRTAP4-2, NDUFV1, TRMT6, POTEJ, PGK1, SMC3, TBCE, EIF5, HYOU1,
DDX23, AHCY, STIL, H2BC5, ZNF622, SSX2, FASTKD5, METTL17, EIF3E, BUB1, ATP6V1D, FCER1A, AGAP6, TTF1, PEX1, NUDT4, DDX6, VPS37A, ENY2, PEX3, BET1, ZNG1C, BTAF1, EGR2, PEX10,
EXOSC1, SLC25A5, BCAP29, UBE2NL, ZNF730, NDUFS2, CPD, EIF4G2, FCGBP, H2AC6, MRPL42, C6orf89, VCY, DUXA, AURKAIP1, ZNHIT3, SNRPB, LAMTOR2, FASTKD4, PRPF39, HNRNPC, VEZT, CDCA8, UBIAD1, YARS2,
NDUFA9, MRPS31, PRB1, H3C11, COX4I1, OTOP1, KTI12, TSEN54, MED19, ERAL1, XRN1, GLRX5, KRTAP5-1, MTRF1L, GTPBP8, CHD1, DDX1, DDX28, MPPE1, VPS13D, TAF13, ANAPC11, SFPQ, RRP36, GFM2,
PTBP1, CHERP, REV3L, RABGGTA, DDX46, HMGN5, DGCR8, MRPS17, LGALS9C, PRAMEF5, AP1S2, PEX19, PAICS, HMGB3, ORC5, NUP43, RBM39, ITGAV, COPG1, NOC3L, CXCL11, RRAGA, ADAT3, MCM7, EPC2,
STRAP, PEX6, OLA1, NME2, NUDCD3, ATP5MGL, ORC3, HEATR3, SPRR2G, SMARCE1, RFT1, TUBE1, TRIM49D1, GADD45GIP1, NAA35, ECSIT, MRPS30, INTS1, KRTAP4-7, PA2G4, NAA30, H3-4, NCAPH, SSX1, UQCRFS1,
ANLN, SDHB, MT1B, CPSF4, EMC1, POLG2, RAD1, LCE1A, MCAT, VTI1B, CIT, FURIN, ZCRB1, CSNK1A1, KRT8, HPF1, SELENOT, ATP6V0B, ZNF593, H2AC15, DHFR2, WDR7, SNRPC, PELO, SLC39A10,
ST3GAL1, H3C8, PNKP, CFLAR, COX5B, TAF5, NUP153, DHFR, MRPS24, RBMXL1, IFNA4, SRRM1, H2BC11, WDR46, PREPL, SRP68, BDP1, USP10, TACC3, RBM28, VMA21, SURF6, C1D, NR2C2AP, DIS3,
FKBP1A, PIK3C3, INTS5, MRPL33, SFTA2, WFDC9, ZC3H13, RAB1B, CCDC144A, MUL1, AGR3, POU2F1, PRPF3, DCTN5, MRPL18, KANSL3, IQCB1, MRPL3, POTEM, DEFB125, WAPL, USP7, SUGT1, MRPS15, HMGCLL1,
MRPS28, RBM10, HMGA1, MCM10, MPHOSPH6, NUP54, PEX16, RTTN, MRPL12, RBFA, ACTB, OGDH, ZNF98, SELENOK, SIGLEC11, EAF1, ACTR1A, ZFP14, MED8, SBNO1

Screen: Cell-essential genes in KP-4
Genes with a Scaled Bayesian Factor (BF) greater than 0 were identified as fitness genes (hits) for this cell line in this CRISPR screen. The modified BAGEL analysis computed gene-level BFs by the sgRNAs by averaging them instead of summing them. A 5% FDR threshold was used.
Cells: KP-4 (Cancer Cell Line)
Setup: Timecourse, 14 Days
Phenotype: cell proliferation
